SA-441181
Homo sapiens, Enrichr library LINCS L1000 Chem Pert Consensus Sigs

Set type: genes differentially expressed after treatment with a drug or compound
Resource: https://maayanlab.cloud/sigcom-lincs/#/Download

Up-regulated or higher (246):
ABCA8, ACTG2, ADD3, ADGRG2, ADH1B, ADH1C, ADIRF, AGA, AHNAK2, AKAP12, AKR1B10, ALDH1A1, ALDOB, AMMECR1, ANO1, ARG2, ARHGDIB, ARL6IP1, ARMCX1, ATP10D, ATP5ME, BACE2, BCHE, CA12, CALML3,
CAMK2N1, CAV1, CD200, CD79A, CD81, CD8A, CDC25B, CDH1, CDK1, CEACAM1, CEACAM7, CHP2, CLCA1, CLCA4, CLDN5, CLDND1, CLEC2B, CLEC3B, CNN3, COL1A2, COL6A2, COMMD8, CPOX, CRABP1, CSGALNACT1,
CTSC, CXCL12, CXCL13, CXCL14, CYP3A5, DEFA5, DEFA6, DEFB1, DLGAP5, DNAJB4, DPY19L1, DSG3, DTL, DUOX2, DUT, EDN3, EDNRB, EFHD1, ENPEP, ERLIN2, FABP1, FABP4, FABP5, FCGBP, FGF13,
FGF9, FGFR1, FGL2, G3BP1, GALC, GBE1, GBP1, GEM, GHR, GNG7, GPNMB, GPR137B, GPX3, GREB1, GRK5, GZMA, HEY1, HIBCH, HLA-DQA1, HMGB2, HMGCS1, HMMR, HOXC6, HSD11B2, ID3,
IFI16, IFT27, IGFBP4, IGFBP5, IL6ST, IMPA1, IQGAP2, ITGA4, ITGAE, JCHAIN, KRT13, KRT15, KRT81, LAMC1, LANCL1, LDB2, LIMA1, LIPG, LRP4, LRRC17, LRRC40, LSM5, LY6D, LY96, MALL,
MAOA, MATN2, MCAM, MGP, MIA, MME, MMP12, MMP9, MMRN1, MRPS28, MS4A1, MSN, MSRA, MSX1, MT1X, MTUS1, MUC2, NCAM1, NES, NETO2, NKG7, NMB, NR3C2, NR5A2, NRIP1,
NRN1, NSG1, NT5E, NTRK2, NUCKS1, OGN, OLFM4, OLFML2A, P2RY14, PAK4, PBLD, PCK1, PCP4, PDCD4, PDGFD, PIR, PLA1A, PLAAT4, PLAC8, PLAT, PLP1, POU2AF1, PRC1, PRF1, PRKAR2B,
PROM1, PTGFR, PTTG1, PYROXD1, RAD23B, RAP2A, RAPGEF5, RBP1, REG1A, REG1B, REG3A, RET, RFC3, RHCG, RNF167, RRM1, RTN1, S100B, SACS, SCML1, SDC2, SELENBP1, SELENOW, SERPINB3, SERPINB4,
SERPINB9, SETBP1, SFRP1, SLC19A2, SLC23A2, SLC26A3, SLC35A5, SLC47A1, SLC6A14, SLC75A1, SMPDL3A, SNRPE, SPINK4, SPON2, SRGN, STC1, STOM, SUB1, SUCLG2, TAC1, TARP, TBX3, TFF3, TFPI, THBD,
TMEM100, TMEM254, TMEM255A, TMEM33, TMEM45A, TMSB15A, TMX4, TNKS, TNS2, TOP2A, TSPAN7, UBE2C, VAMP5, VEGFA, VRK1, WFS1, WWTR1, XPO7, ZBTB20, ZG16, ZNF516

Down-regulated or lower (243):
ABCB6, ACSL1, ADAM12, ADAMTS2, ADGRE2, ADO, AEBP1, AGR2, AKIRIN1, AKR1C1, AKR1C2, AKR1C3, ALAS1, AQP9, AREG, ASNS, ATP2B1, B4GALT1, BAX, C3AR1, C5AR1, CBS, CCL20, CCNE1, CCR1,
CD83, CDC42EP3, CDH11, CDR2L, CEMIP, CES1, CFB, CGA, CHST15, CKM, CLDN10, CLEC7A, CLIC3, COL10A1, COL11A1, COL5A1, COL5A2, COMP, CPD, CRIP1, CRISPLD2, CTPS1, CTSK, CTSZ, CXCL10,
CYB561, DACT1, DAPK1, DCN, DDAH1, DDX41, DENND5A, DLX2, DMXL2, DPYSL3, DSP, DUSP2, DUSP4, EEF1A2, EIF2S3, EIF3I, ELF4, ELN, ENC1, EPCAM, EPHA3, EPS8L2, ERBB4, EREG, ESRP2,
EVI2A, FAP, FBN1, FBP1, FBXO41, FCGR2C, FDX1, FEZ1, FOLR1, FOSL1, FOXC1, FPR1, FSTL3, FTH1, GADD45A, GAS1, GOLM1, GPX4, GRIA2, GRK2, HACD1, HMGCS2, HMOX1, HS3ST2, ICAM1,
IER5, IKZF1, IL1A, IL27RA, IL6, IL7R, INHBA, IPO13, IRAK1, IRS2, ITGAM, ITGB4, ITGBL1, LAMB3, LGALS3BP, LMCD1, LMO3, LOXL1, LRP8, LRRC15, LTF, LY86, LYPD1, MAGEA3, MAGEA6,
MAMLD1, MAN2B1, MAP3K2, MAP7, MCUR1, MEIS1, MFAP2, MFAP5, MICAL2, MMP19, MN1, MSLN, MUC16, MX2, MYRF, NACC2, NADK, NBPF10, NFATC3, NFE2, NFKB2, NINJ2, NOP2, NQO1, NQO2,
NXN, OAS1, OAS2, OAS3, ODC1, OLR1, PAWR, PDE4A, PDE4DIP, PDGFC, PELI1, PHKG2, PIEZO2, PLA2G15, POSTN, PPP1CA, PRDX2, PTGIS, RGCC, RHOB, RHOBTB3, RHOD, RIPK2, RNF19B, RNFT1,
RRS1, RSL1D1, RTN2, SAC3D1, SCARB2, SDC4, SEMA3C, SERPINE2, SERPINF1, SLC11A1, SLC12A7, SLC16A6, SLC1A3, SLC2A6, SLC35E1, SLC7A6, SLCO4A1, SORT1, SPON1, SPR, ST18, STX1A, STXBP2, SULF1, SVIL,
TACSTD2, TATDN2, TGFB1, THBS1, THBS2, THY1, TIMM9, TIMP1, TLK2, TLR2, TLR4, TLR7, TM4SF1, TMPRSS3, TNFAIP2, TNFAIP6, TNFRSF11B, TNFRSF12A, TNFSF9, TNNC1, TNNT1, TOB1, TPD52L2, TPSAB1, TPSB2,
TREM1, TRIM16, TSC22D3, TTPAL, TYMP, VAMP8, VCAN, WFDC1, WT1, WWC1, YME1L1, ZFPM2, ZMAT3, ZNF423, ZNF512B, ZNF586, ZNF665, ZNF91
